Screen: Cell-essential genes in Raji
Species: Homo sapiens
Database: BioGRID ORCS
Description: Genes with a CRISPR Score (CS) < -0.1 and corrected p-value < 0.05 are considered significant.
Cells: Raji (Burkitt Lymphoma Cell Line)
Setup: Timecourse, 14 Doublings
Phenotype: cell proliferation
Library: Human Activity-optimized genome-wide library (CRISPRn, knockout, Cas9)
Format: Pool, negative selection
Genes scored: 18166
Analysis: Kolmogorov-Smirnov
Hit criterion: Score.1 (CRISPR Score (CS)) < -0.1 AND Score.2 (p-Value) < 0.05
Study: Wang T (2015), PMID 26472758

Hits (1463):
DNM2, RRM1, EIF2S1, EIF4A3, IARS1, XPO1, TFRC, SMU1, RPL8, ATP2A2, TXNL4A, SF3B3, SNRPD3, PSMA6, EFTUD2, SCD, COPB1, RUVBL2, RPL23A, KIF11, HSPA5, GPN3, RPS3A, POLR2J3, RPS15,
SNRPF, POLR2A, SPC24, ATP6V1B2, POLE, COPE, RPL10, VARS1, RPL7A, RPL18A, SF1, SRSF2, RPS9, HSPA9, HSPE1, AQR, ATP6V1A, GINS2, VPS28, VCP, PRPF6, RPL18, POLR2L, PCNA, CDC45,
EIF3G, POLR2C, RPL3, LRR1, FAM50A, XAB2, NARS1, PHF5A, RPS13, TUT1, RNGTT, IPO13, EIF2B3, EBF1, POLA1, HMGCR, BRF2, DTYMK, DDX46, SNU13, EIF5B, PSMA1, NDC80, ANAPC2, RRM2,
POLR1B, RPL4, SF3A2, FARSA, EIF3D, UBA1, RPAP1, POLR2J, RBM39, RPL13A, RPL9, ANKLE2, RPL32, PSMD14, NUP133, POLE2, ATP6V0C, PSMC3, SF3A1, GTF2B, SNRPE, LSM2, RPL14, PRPF31, PSMA7,
POLR2B, PRPF19, RPS2, ATP6V1D, SNRPD1, RPL35A, EXOSC6, UROD, RPS15A, UPF1, RPS27A, QARS1, RPS12, RPS28, POLR3A, RPL36, THOC2, POLR2I, RABGGTA, RPL5, CKAP5, RPS19, NPLOC4, PSMC6, PSMB3,
ABCE1, LUC7L3, DYNC1H1, INTS3, PPP4C, KPNB1, RPL6, CDC16, RPL15, IKBKB, ATP6AP1, TONSL, RPS8, HARS1, DNM1L, RPL23, PSMA3, RBM8A, PRPF8, RPS14, NUP214, CCT3, PSMB4, PSMC5, ANAPC11,
PPP2CA, RPSA, LAMTOR2, SEC61A1, SMG5, RPS6, ATP6V0B, INTS11, ETF1, ECD, YTHDC1, POLR2J2, HNRNPL, RPA1, SMC1A, TSR2, RPL30, CDC73, COPB2, RPS5, RPL37, POLR2F, RPLP0, PLK1, AIRIM,
EIF2S3, BORCS8-MEF2B, MEF2B, IARS2, CCT2, TTC27, PSMB2, DDX20, DDX23, DARS1, INTS9, MCM2, GTF2E2, TRMT112, POLR2E, RPS10, EP300, PSMA2, WDR24, KARS1, RPS11, TTI1, GRPEL1, SF3B4, NUP43,
RPL12, RPL11, COPZ1, CDT1, SH3GL1, DDX56, RPL17, MAU2, USP39, RPL27A, TBCC, CLP1, PES1, DHX15, EIF3CL, WEE1, POLR2D, RPS23, IMP3, PHB2, CHM, POLR3E, FDPS, MARS1, PSMC4,
CARS1, RSL24D1, YJU2, MVD, RAN, AP2M1, CCT5, NUTF2, U2AF1, ZNF574, AP2S1, SNRNP70, YRDC, RNF31, CHAF1A, POLA2, RUVBL1, INTS5, NRDE2, NAPA, YARS1, SPOUT1, CDK1, ISCU, SEC13,
EEF2, PSMD11, RANGAP1, TUBB, NUP62, RBM25, RBM22, PUF60, EIF5, PSMC2, POU2AF1, YARS2, ERCC2, HNRNPK, RPS18, GEMIN5, RRAGC, DPAGT1, U2AF2, SART3, SART1, PSMD7, PSMB7, SUPT5H, DHX9,
POLR1A, SEH1L, GPN2, SF3B2, UBA52, SNRNP200, SLC20A1, SNAPC4, AURKB, PPIL2, MEPCE, EEF1A1, NUDT21, ATP6AP2, NCBP2, MED1, NPIPB5, EIF3C, HNRNPU, RPTOR, SRSF1, PSMD3, POLR2G, GTF3C1, DGCR8,
TFIP11, EIF3A, RPL35, RPL7, NVL, ATP6V1H, SRRM1, PHB1, CDC27, AFG3L2, SRSF7, EXOSC8, BUD31, OGDH, SF3B5, NUP160, UPF2, GTPBP4, RPS16, TBC1D3C, ALYREF, RACK1, TUBGCP2, FLCN, PRIM1,
MAK16, NKAP, NELFB, UBB, MED11, DBR1, SLC7A6OS, PAM16, VPS25, RPL26, WDR33, SMC3, PAFAH1B1, TOP1, ISG20L2, HAUS5, SF3A3, GINS3, SKIC8, HGS, HTATSF1, WDR1, VPS18, CCT4, GINS4,
SUPT16H, ELL, WAPL, MYC, NAA10, FARSB, CDC123, CFL1, ARFRP1, SAE1, BUB1B, GMPPB, CCNH, PPIAL4D, MAX, NUP85, NAA15, MED22, ASH2L, NSF, POLR3H, SRSF3, CEBPZ, DTL, DDX18,
FAU, H3C13, CDC20, RFC2, WDR43, RPL24, RNPC3, RRAGA, NGDN, RARS2, CHMP2A, POLR2H, RPL13, DDX47, LSM6, CDC6, BUD23, RAD51, SPI1, NUP107, DDX21, CENPM, ACLY, NUP54, ZC3H4,
BYSL, AURKA, INTS1, RPS7, GTF2H2C, TMX2, SYVN1, ACTR8, ATP6V1G1, IPO11, MCM7, RPL34, WDR3, SON, TBC1D3B, DDX54, HNRNPH1, OSBP, SNRNP25, GUK1, RPS3, URB2, ESPL1, PRPF38B, GOLGA6L1,
AAMP, MARS2, BUB3, SNRPD2, DNMT1, GPN1, CPSF2, UBL5, UTP4, SNRPA1, ARCN1, INTS2, SNRPG, PSMD2, RARS1, RTF1, PPIE, POLR1F, DDB1, MED30, EIF2S2, SNIP1, RPL38, RPS25, PSMD1,
UBE2I, CCT7, DHDDS, PWP2, ATP6V1F, RNF113A, EIF2B2, ZNHIT2, EXOSC4, DHX8, ZNF830, SRP9, TRRAP, CCT8, DNAJC17, ADSS2, THOC1, TAF2, PSMA5, INO80, SRP54, LARS1, IGBP1, AARS1, MAP3K7,
NIPBL, VPS37A, EIF2B5, SLU7, DDX27, INTS4, RCL1, NUDC, HEATR1, RFC3, THOC7, CHD4, TRIM52, SCAP, DDX49, TIMM23, PSMD12, EPRS1, SIN3A, ACTR2, SRRM2, RPP25L, ACTL6A, GAPDH, POU2F2,
NOP16, RBX1, EIF4G1, RBBP6, WDR74, SUPT6H, RPS4X, PSMC1, TIMELESS, NOC4L, NOC2L, TARS1, RCC1, SMN1, RFC1, SMN2, ATP5MF-PTCD1, PTCD1, CENPI, TRIM28, NAA25, ESS2, TAF3, RBBP5, HMGCS1,
PSMD6, UFD1, NAMPT, NBPF11, RPS17, PSMG3, NUF2, SAP30BP, RBMX, UTP20, TELO2, PMPCA, PRMT1, SUPT4H1, TBC1D3, RPL37A, RPL10A, SDHB, RAD21, SDE2, UXT, COX5B, WDR75, CFAP298, FARS2,
NFS1, ORC1, TNPO3, NUP93, TBC1D3H, EIF2B1, GEMIN4, VPS52, CTPS1, SKP1, DNAJC9, NSL1, DDOST, RPL7L1, RFC5, MTOR, RIOK2, CDK6, LSM7, PFDN6, CLTC, ACSL1, CHMP6, FBXW11, VPS29,
HAUS1, HAUS8, FBL, SARS1, NBPF10, PRELID1, TIMM44, EIF1AD, NUP205, RPN1, WDR7, RUMY4, CSE1L, SYMPK, DONSON, KAT5, WDR5, MED17, CUL1, SNAPC5, KIN, CHERP, BRF1, POLD2, WDR46,
CDK7, LSM3, WDR55, MED8, SNW1, VMP1, DDX10, CLCN3, GTF3A, PGD, LAS1L, ZNG1C, ZNG1E, TPT1, ZBTB11, NUDCD3, TCF3, TANGO6, CLSPN, MYBBP1A, ATP6V0D1, EML2-AS1, SNAPC3, NEDD8, CCNA2,
KRTAP2-3, YLPM1, GINS1, RPLP1, TMED10, ILF3, RMP64, ICE1, ZWINT, PTPN23, GPKOW, GOLGA8O, ATR, TCP1, HSPD1, SDHC, MRPL4, LSM4, EMC7, SBDS, GTF2H2, NUS1, NOL6, NCBP1, MFAP1,
CDK9, DOLK, DMAP1, MED20, UBE2M, MBNL1, PGAM1, FDFT1, USP8, XRCC6, PSMB1, GLE1, EIF3E, TPM2, SRBD1, CPSF1, RPP21, MED21, CYCS, RABGGTB, ADSL, MED19, POLD3, FBXW7, ERCC3,
COX17, LENG8, HNRNPC, MCM3AP, RBCK1, RHEB, TUBG1, GTF2F2, WDR36, EIF3F, ZPR1, KAT8, STAG2, CHUK, AHCTF1, PRMT5, POLR1C, PRPF4, TTC7A, COPA, SYS1, MAD2L1, ZMAT5, SDHA, EXOSC10,
EIF3H, WNK1, SMG1, RPA2, TTI2, RAE1, NOL9, RPS29, SSRP1, SDAD1, ALDH18A1, ELAC2, TUFM, DLST, SF3B1, RPL27, SFPQ, KMT2A, WDR70, NAA50, DDX3Y, SNAPC2, NCAPH, IK, TBC1D3G,
SLC7A5, ABT1, EXOSC7, SLC35B1, MTREX, DHX38, TBC1D3F, NAT10, BANF1, SENP6, NFYA, RPAP2, TUBGCP5, SPC25, WARS1, ARMC7, POLR3C, NOL11, SRRT, GTF3C5, MYH9, BCL6, EXOSC5, TTC1, ATP5F1A,
NSA2, DHFR, POLR3D, CEP192, ZNG1F, CTR9, PRAMEF5, NRBP1, THOC5, HAUS7, AFG2B, SMC2, DHX16, EIF3I, EIF6, KRTAP2-1, DHX30, KRTAP2-2, NIFK, HSPA8, MASTL, FEN1, DPY30, COX4I1, RRP12,
CNOT3, ATP6V1E1, LIG1, VPS16, MED27, TOMM22, ZC3H18, RBM19, WDR12, MCM3, PMF1, TICRR, MED7, PREB, TSLIG1, POLR3B, CDC5L, UTP25, NOP58, PSMD4, MRPL38, PDRG1, PMPCB, H2AC19, H2AC18,
DYNC1I2, RRN3, LSM12, IMP4, CEPT1, SACM1L, MICALL2, RFC4, CD79A, PAX5, SPCS3, ZMAT2, SLC66A1, SPATA31A5, TSR1, SMARCB1, DHODH, C19orf84, DIMT1, EXOSC2, ZNF335, LAMTOR4, PFAS, CLASRP, KRI1,
MED18, HAUS4, RPS21, MRGBP, RANBP3, RPL19, HMGB1, CSNK2B, MRPL16, NUP155, RNF40, TSEN54, MRPL9, DNAAF10, CACTIN, DAD1, RBM17, DKC1, PFDN2, FNTB, CDC23, YAE1, TAF5, ACO2, PSMA4,
DOHH, NDUFA13, SSU72, CDC37, HARS2, UBAP1, MRPS14, NEDD1, LEO1, UTP6, ILF2, TERF2, NLE1, DCTN5, SNRNP27, NOP53, COX7C, U2SURP, METTL16, IKBKG, TOPBP1, NACC1, VPS35, TRAPPC8, SCAF1,
FPGS, TBC1D17, MRPL21, SNRNP35, NOL12, TPX2, GSPT1, AATF, TAF1B, NUP88, HAUS3, DDX24, RTF2, H2BC18, TUBGCP6, GEMIN8, EXOSC9, CENATAC, TGS1, CD19, LRP10, COX10, RIOK1, MEN1, FBXO5,
GTF3C4, MED26, MMS22L, HYOU1, NOL10, TTK, TAF6, BOP1, LIN54, PTPMT1, POP7, UTP3, ALG2, EZH2, PRAMEF6, MDN1, BRIX1, XPO5, LTO1, SMARCA4, NUP98, MRPL39, SNF8, PPAN, MCM6,
PPAN-P2RY11, VPS33A, EGLN2, EIF2B4, SPATA31A3, FIS1, PDCD11, MCM4, TBCD, PARS2, MRPL12, HDAC3, KIF23, PI4KB, DDX59, NDUFAB1, POGZ, MIMS1, GABPB1, POP4, CROCC, DUT, CENPN, RNF20, MPHOSPH10,
INTS14, FZR1, STRAP, TARS2, SRP19, YME1L1, TWNK, GTF3C2, GPS1, GFPT1, INTS13, EIF3M, SMC4, PLRG1, ACTB, CHMP4B, MRPL17, CIAO1, PPA1, GADD45GIP1, UTP23, CHTF18, PNISR, MRPS5, HEMK2,
COG4, UTP15, RBPJ, YY1, TAF1, HUWE1, TRNAU1AP, TAF1C, ARL2, GTF2A2, SPDYE2, SPDYE2B, NCAPD3, CCDC86, NMT1, ACIN1, UQCRH, DDX41, RHOA, CENPC, PDCL, PRORP, NUP58, POP1, RPL31,
TUBGCP3, PABPN1, HINFP, OSGEP, SPATA31A7, CHEK1, ALG11, ITPK1, FIP1L1, CHORDC1, MRPS15, CAPZB, DAP3, CCER2, METTL3, TIMM10, GTF2H4, SUGP1, RCC1L, PKMYT1, RPS19BP1, TAF10, CENPA, AKIRIN2, TAF13,
FTSJ3, COX15, TGFBRAP1, EXOC8, MRPL28, SAP130, NOP9, CPSF6, PNO1, EXOSC3, PPP1CB, RPP30, RAB6C, TUBGCP4, DHPS, GMPS, MAGOH, SSBP1, RACGAP1, ADAMTSL4, BSG, CCNC, UXS1, MRPS2, KAT7,
CIAO2B, ARPC4, KNL1, AFG2A, BUD13, SLC16A1, BORA, CYB561A3, VMA12, MED10, EBNA1BP2, BCL2L1, SLC25A51, EFL1, PPRC1, LTV1, SUZ12, ESF1, GFM1, PSMD13, ATP5F1D, EIF4A1, RPF2, TAF6L, KANSL3,
GRWD1, GARS1, JADE2, HNRNPM, PRELID3B, RBM28, MRPS22, GOLGA6L9, MRTO4, AP1M1, MRPL34, VPS39, MRPS16, MTG2, DDX28, MRPS12, ANAPC10, BMS1, PWP1, PRUNE1, EIF1, DIS3, MRPL53, NOM1, JTB,
SRP72, SMARCA5, NDUFB7, CHAF1B, AURKAIP1, SAMM50, NOP2, ATP5PO, CCNK, PPWD1, MDC1, PPAT, COASY, LIN52, CIAO3, DCTN6, GNB1L, AKT2, CALR, TMED2, MAT2A, MRPL45, COA5, ZNF705A, IDH3A,
PAK1IP1, MRPL3, FASTKD4, DDX52, TBCB, SUDS3, SRP68, NSMCE3, PGRMC2, DNAJA3, ZNG1A, ELOF1, INTS8, GGPS1, COX7B, VPS41, CINP, GTF2H1, WDR82, NELFA, ANAPC4, WDR77, TOP2A, MANF, DPH3,
VPS51, INTS15, RBBP4, SMNDC1, ZNF207, SCAF8, RAD51D, MRPL33, SRPRB, TBL3, ZC3H3, HEATR3, MRPS24, TTF2, GTF2A1, MRPS6, GART, KMT2B, MRPS25, EARS2, PHAX, NCAPD2, MRPS18A, MBTPS2, TSEN2,
UQCRFS1, USPL1, ATIC, ATXN2L, FOXD4L1, SLC4A7, SCRIB, RPP40, MRPL46, GTF2H3, EIF3L, MMGT1, MRPL10, HSD17B10, RBM48, HSD17B12, NOP10, MRPS35, NUBP1, BIRC5, RFK, LRPPRC, MNAT1, SNAP23, CDIN1,
TFG, NUP188, MVK, SMG6, CD2BP2, NOL8, KANSL2, NELFCD, CFAP20, AGPAT1, EEF1G, TBP, SLC6A17, DDX51, ALG1, ALAD, MRPL57, H2AC13, TAF5L, RAB35, TXN2, HAUS2, MIS18BP1, GOSR2, TMEM183A,
MRPS10, COA4, MED9, NSUN4, TSFM, POLR3K, AK2, DCTN2, COX6B1, GNL3L, NIP7, METAP2, STX4, ECT2, WDR25, EXOC1, NHP2, GBF1, PKM, SARS2, PAF1, GON4L, ARPC3, DCTN3, RPP14,
SCGB1C1, WARS2, AHCY, ESPN, CDIPT, CHAMP1, ORC3, DNLZ, ZC3H13, PGGT1B, H2AZ1, HNRNPF, RELB, MCRS1, CHKA, LARS2, ZFP36, PDIA3, RPN2, GTF2E1, PNN, MIS18A, PIGS, CSDE1, VPS45,
COPS5, ARPC2, RAD51C, NDOR1, CD79B, ARL1, LSS, ZMYM4, SOD1, ZCCHC14, SCO2, MBTPS1, SRCAP, SPRTN, PPP1R8, MEF2C, ATP1A1, MRPL41, MYH4, PAXBP1, NAA35, TSC2, EMC1, PPCDC, KANSL1,
PCID2, TPR, SEC23B, NARS2, RNMT, GADD45B, GET3, COQ4, HDLBP, ENO1, PLEC, ELOC, PSMB6, UQCRC1, ANAPC5, MTPAP, MIOS, DNAJC11, B3GALT6, TADA2B, MED24, TRIM46, MRPL54, NMNAT1, ABCB7,
FASN, MRPL22, MRPL55, PABPC1, VARS2, CCDC43, TSC1, DMXL1, MRPS18B, IFITM5, PIK3CD, TEX10, CYB5B, MIEF1, MED25, GNB1, RPUSD4, MRPL51, NSRP1, MFN2, KIR2DL3, YJU2B, INTS10, QRSL1, DOCK6,
PSMB5, TIMM13, MRPL35, GTPBP8, NOSIP, STIL, TEFM, WDHD1, WASHC4, OGT, MRPS21, LARP4B, PCSK7, HK2, NDUFB8, SPTLC2, ERAL1, TAS1R3, RFT1, RING1, RAB34, CHRM4, NCOR1, PDS5A, FNBP4,
NOB1, LETM1, PEDS1, SGF29, PEDS1-UBE2V1, POLR1E, SP9, ZNF407, POLR1H, PELO, CHD8, POLQ, PRPF39, ELOVL1, AARS2, USP37, USP10, TRAPPC5, CEP85, DLD, SMC5, HJV, MTMR4, RELA, SCRN2,
FGR, PA2G4, KCNIP3, MRPL23, MRPL19, NDUFB9, COQ2, NDUFB10, CMTR1, MRPL48, CTNNBL1, SKP2, TMPRSS9, CFDP1, MIEN1, PCBP2, ATP2C2, MRPS31, TAB1, AHCYL1, PDE4A, ATL2, KIF22, CILP2, NOTUM,
BAHD1, PTBP1, MRPS30, PSMG2, TLCD1, EXOC2, METTL17, ACAD9, PDHA1, MAP2K1, WASHC5, USP48, MRPL24, USP5, EXOC4, SNRPA, RTRAF, PPA2, PDZK1IP1, BRCA1, ELP1, MST1, TRAPPC1, UMPS, MLST8,
METAP1, RHOH, MTO1, CARS2, BRPF1, DYRK1A, DERL1, SUCNR1, MPP2, WDR62, HECTD3, RAB21, RPE
